Organism: Homo sapiens
Source: Harmonizome dataset Tahoe Therapeutics Tahoe 100M Perturbation Atlas
Set type: drug perturbation
Association: gene-drug perturbation associations by differential expression of gene following drug perturbation
Measurement: gene expression by RNA-seq

Increased expression (100):
CD109, WSB1, ZNF292, P4HA1, PABPC1, KDM3A, NUP58, ARRDC3, DDIT4, ERO1A, ADM, CASC3, ADAM9, UBR5, SLC2A3, YTHDC1, SCAF4, DTNA, MXI1, OGA, RAB8B, SPRED1, EEF1A1, WDR45B, TRA2A,
SPAG9, CDK19, RAB6A, KMT2E, HNRNPA1, PNISR, WAC, HILPDA, MARCHF6, GNPDA1, EPB41L2, RPS2, ADGRB3, HNRNPU, CHD1L, UBA6, RAB21, DYRK1A, INSIG2, COLEC11, AKAP12, CD47, ZNF395, FUBP1, MIMS1,
DYNC2H1, PTPRJ, MT1X, EHBP1L1, HOOK2, TXNL1, TANC2, UBE2Q2, HDAC3, SMAD3, PUM2, TPM2, TRIM33, ATP13A3, PPP4R2, SERINC1, PDPK1, AKAP10, CDC73, FLRT2, CEP85L, MED15, LUC7L2, GANAB, EGLN1,
SBNO1, TAC4, EIF4A3, LGALS3, FAT4, HDGF, RNF145, MYO1B, CHSY1, MLLT10, EIF4B, CENPC, TENT4A, PPP1CB, LRRC8C, CAND1, TIAL1, KDM2B, RAB18, CITED2, HACE1, SREK1, ANKRD30A, RAD23B, NCKAP1

Decreased expression (100):
- VIM (vimentin)
- GAPDH (glyceraldehyde-3-phosphate dehydrogenase)
- TMSB10 (thymosin beta 10)
- EXT1 (exostosin glycosyltransferase 1)
- ABL2 (ABL proto-oncogene 2, non-receptor tyrosine kinase)
- SMURF2 (SMAD specific E3 ubiquitin protein ligase 2)
- ASPH (aspartate beta-hydroxylase)
- VCL (vinculin)
- TRIO (trio Rho guanine nucleotide exchange factor)
- HSP90AA1 (heat shock protein 90 alpha family class A member 1)
- RPL23 (ribosomal protein L23)
- CALD1 (caldesmon 1)
- PRKG1 (protein kinase cGMP-dependent 1)
- ALCAM (activated leukocyte cell adhesion molecule)
- RPLP1 (ribosomal protein lateral stalk subunit P1)
- CD44 (CD44 molecule (IN blood group))
- CDK6 (cyclin dependent kinase 6)
- RTN4 (reticulon 4)
- PLEKHA5 (pleckstrin homology domain containing A5)
- SAMD4A (sterile alpha motif domain containing 4A)
- PKM (pyruvate kinase M1/2)
- UBC (ubiquitin C)
- AHNAK (AHNAK nucleoprotein)
- RPS6 (ribosomal protein S6)
- SAMD3 (sterile alpha motif domain containing 3)
- RPS27A (ribosomal protein S27a)
- MT2A (metallothionein 2A)
- ACTG1 (actin gamma 1)
- FNDC3B (fibronectin type III domain containing 3B)
- EGR1 (early growth response 1)
- ADAMTS6 (ADAM metallopeptidase with thrombospondin type 1 motif 6)
- PLOD2 (procollagen-lysine,2-oxoglutarate 5-dioxygenase 2)
- SRGAP1 (SLIT-ROBO Rho GTPase activating protein 1)
- USP34 (ubiquitin specific peptidase 34)
- MYO10 (myosin X)
- NALF1 (NALCN channel auxiliary factor 1)
- RPL31 (ribosomal protein L31)
- SDCCAG8 (SHH signaling and ciliogenesis regulator SDCCAG8)
- HDAC9 (histone deacetylase 9)
- FTL (ferritin light chain)
- PTMA (prothymosin alpha)
- DDAH1 (dimethylarginine dimethylaminohydrolase 1)
- KYNU (kynureninase)
- EIF4G3 (eukaryotic translation initiation factor 4 gamma 3)
- MAP3K20 (mitogen-activated protein kinase kinase kinase 20)
- TNNC1 (troponin C1, slow skeletal and cardiac type)
- PTPRD (protein tyrosine phosphatase receptor type D)
- LOC112694756 (uncharaterized LOC112694756)
- JMJD1C (jumonji domain containing 1C)
- RND3 (Rho family GTPase 3)
- NEDD4L (NEDD4 like E3 ubiquitin protein ligase)
- POTEF (POTE ankyrin domain family member F)
- ERBIN (erbb2 interacting protein)
- RPLP2 (ribosomal protein lateral stalk subunit P2)
- DOCK4 (dedicator of cytokinesis 4)
- SIPA1L1 (signal induced proliferation associated 1 like 1)
- LSAMP (limbic system associated membrane protein)
- NABP1 (nucleic acid binding protein 1)
- PALM2AKAP2 (PALM2 and AKAP2 fusion)
- PTK2 (protein tyrosine kinase 2)
- MAML2 (mastermind like transcriptional coactivator 2)
- YWHAZ (tyrosine 3-monooxygenase/tryptophan 5-monooxygenase activation protein zeta)
- NPM1 (nucleophosmin 1)
- MAP4K4 (mitogen-activated protein kinase kinase kinase kinase 4)
- ENO1 (enolase 1)
- HMGA1 (high mobility group AT-hook 1)
- SLC38A2 (solute carrier family 38 member 2)
- KIAA1549L (KIAA1549 like)
- TXNRD1 (thioredoxin reductase 1)
- SERPINE1 (serpin family E member 1)
- NAV3 (neuron navigator 3)
- RAB7A (RAB7A, member RAS oncogene family)
- MCL1 (MCL1 apoptosis regulator, BCL2 family member)
- HIVEP2 (HIVEP zinc finger 2)
- FN1 (fibronectin 1)
- ZSWIM6 (zinc finger SWIM-type containing 6)
- DSCAM (DS cell adhesion molecule)
- ARPC2 (actin related protein 2/3 complex subunit 2)
- ZCCHC7 (zinc finger CCHC-type containing 7)
- FRMD6 (FERM domain containing 6)
- RPS19 (ribosomal protein S19)
- MAP1B (microtubule associated protein 1B)
- LIMA1 (LIM domain and actin binding 1)
- KCNQ5 (potassium voltage-gated channel subfamily Q member 5)
- PTCHD4 (patched domain containing 4)
- EGFR (epidermal growth factor receptor)
- LDHA (lactate dehydrogenase A)
- ETS1 (ETS proto-oncogene 1, transcription factor)
- TRIP12 (thyroid hormone receptor interactor 12)
- MARCHF4 (membrane associated ring-CH-type finger 4)
- RBMS1 (RNA binding motif single stranded interacting protein 1)
- CDH13 (cadherin 13)
- TMPRSS15 (transmembrane serine protease 15)
- TEAD1 (TEA domain transcription factor 1)
- ANK3 (ankyrin 3)
- RPS24 (ribosomal protein S24)
- VPS13B (vacuolar protein sorting 13 homolog B)
- NAV1 (neuron navigator 1)
- BPTF (bromodomain PHD finger transcription factor)
- EIF4A1 (eukaryotic translation initiation factor 4A1)

Set: Trametinib (DMSO_LOX-IMVI
Trametinib (DMSO perturbation in LOX-IMVI cell line (Tahoe Therapeutics)
